Organism: Homo sapiens
Source: Harmonizome dataset LINCS L1000 CMAP Signatures of Differentially Expressed Genes for Small Molecules
Set type: small molecule perturbation
Association: gene-small molecule associations by differential expression of gene following small molecule perturbation
Measurement: gene expression by L1000 assay

Increased expression (122):
- SAT1 (spermidine/spermine N1-acetyltransferase 1)
- ATF3 (activating transcription factor 3)
- NR4A2 (nuclear receptor subfamily 4 group A member 2)
- BNIP3L (BCL2 interacting protein 3 like)
- TOB1 (transducer of ERBB2, 1)
- LRPAP1 (LDL receptor related protein associated protein 1)
- LCN2 (lipocalin 2)
- DNAJB6 (DnaJ heat shock protein family (Hsp40) member B6)
- CAPN3 (calpain 3)
- ALDOA (aldolase, fructose-bisphosphate A)
- LAMP3 (lysosome associated membrane protein 3)
- NEBL (nebulette)
- EPHA3 (EPH receptor A3)
- KDM4B (lysine demethylase 4B)
- TUBB2B (tubulin beta 2B class IIb)
- MAP1LC3B (microtubule associated protein 1 light chain 3 beta)
- CACNA2D2 (calcium voltage-gated channel auxiliary subunit alpha2delta 2)
- SERPINA5 (serpin family A member 5)
- KDM3A (lysine demethylase 3A)
- GSTM3 (glutathione S-transferase mu 3)
- POU4F1 (POU class 4 homeobox 1)
- ALDOC (aldolase, fructose-bisphosphate C)
- PTGDS (prostaglandin D2 synthase)
- H1-2 (H1.2 linker histone, cluster member)
- SLC12A2 (solute carrier family 12 member 2)
- CTH (cystathionine gamma-lyase)
- CDC20 (cell division cycle 20)
- HBB (hemoglobin subunit beta)
- USP9X (ubiquitin specific peptidase 9 X-linked)
- OAT (ornithine aminotransferase)
- GMPR (guanosine monophosphate reductase)
- ADM (adrenomedullin)
- 1060P11.3
- CRISPLD2 (cysteine rich secretory protein LCCL domain containing 2)
- PDPK1 (3-phosphoinositide dependent protein kinase 1)
- TBX3 (T-box transcription factor 3)
- EZR (ezrin)
- UCHL1 (ubiquitin C-terminal hydrolase L1)
- OLFM4 (olfactomedin 4)
- PLA2G2A (phospholipase A2 group IIA)
- MAPT (microtubule associated protein tau)
- ASAH1 (N-acylsphingosine amidohydrolase 1)
- MACF1 (microtubule actin crosslinking factor 1)
- IFI6 (interferon alpha inducible protein 6)
- VLDLR (very low density lipoprotein receptor)
- NDRG1 (N-myc downstream regulated 1)
- DAG1 (dystroglycan 1)
- KTN1 (kinectin 1)
- NDNF (neuron derived neurotrophic factor)
- EDNRB (endothelin receptor type B)
- ID4 (inhibitor of DNA binding 4)
- PKN2 (protein kinase N2)
- TFAP2A (transcription factor AP-2 alpha)
- UBR4 (ubiquitin protein ligase E3 component n-recognin 4)
- CCDC85B (coiled-coil domain containing 85B)
- KIF2C (kinesin family member 2C)
- JAK1 (Janus kinase 1)
- H2AC6 (H2A clustered histone 6)
- GABARAPL1 (GABA type A receptor associated protein like 1)
- SOX9 (SRY-box transcription factor 9)
- KLF5 (KLF transcription factor 5)
- GPM6B (glycoprotein M6B)
- CDKN1A (cyclin dependent kinase inhibitor 1A)
- LGMN (legumain)
- BTG1 (BTG anti-proliferation factor 1)
- SON (SON DNA and RNA binding protein)
- RCOR1 (REST corepressor 1)
- EPHB2 (EPH receptor B2)
- JPT1 (Jupiter microtubule associated homolog 1)
- MATN2 (matrilin 2)
- DUSP4 (dual specificity phosphatase 4)
- H2BC21 (H2B clustered histone 21)
- PTCH1 (patched 1)
- SLC25A4 (solute carrier family 25 member 4)
- CA2 (carbonic anhydrase 2)
- MYO6 (myosin VI)
- AKR1C2 (aldo-keto reductase family 1 member C2)
- GATM (glycine amidinotransferase)
- NDRG4 (NDRG family member 4)
- NOSIP (nitric oxide synthase interacting protein)
- PCCB (propionyl-CoA carboxylase subunit beta)
- DRAP1 (DR1 associated protein 1)
- NRG1 (neuregulin 1)
- PDK1 (pyruvate dehydrogenase kinase 1)
- GPATCH8 (G-patch domain containing 8)
- TXNRD1 (thioredoxin reductase 1)
- PLAGL1 (PLAG1 like zinc finger 1)
- TCL1A (TCL1 family AKT coactivator A)
- ITGA6 (integrin subunit alpha 6)
- COMP (cartilage oligomeric matrix protein)
- LRBA (LPS responsive beige-like anchor protein)
- NMT2 (N-myristoyltransferase 2)
- FOLR1 (folate receptor alpha)
- GPX2 (glutathione peroxidase 2)
- RLF (RLF zinc finger)
- PCDH9 (protocadherin 9)
- MKNK2 (MAPK interacting serine/threonine kinase 2)
- VAT1 (vesicle amine transport 1)
- SERINC5 (serine incorporator 5)
- VNN1 (vanin 1)
- TSPAN3 (tetraspanin 3)
- QPCT (glutaminyl-peptide cyclotransferase)
- IGKC (immunoglobulin kappa constant)
- PRKAR2B (protein kinase cAMP-dependent type II regulatory subunit beta)
- EEF1A2 (eukaryotic translation elongation factor 1 alpha 2)
- RBP1 (retinol binding protein 1)
- AKIRIN1 (akirin 1)
- STAR (steroidogenic acute regulatory protein)
- ASMTL (acetylserotonin O-methyltransferase like)
- TMEM47 (transmembrane protein 47)
- AKR7A2 (aldo-keto reductase family 7 member A2)
- LAMP5 (lysosome associated membrane protein 5)
- MAN1A1 (mannosidase alpha class 1A member 1)
- WIPI1 (WD repeat domain, phosphoinositide interacting 1)
- PEG10 (paternally expressed 10)
- FCER1A (Fc epsilon receptor Ia)
- CADM1 (cell adhesion molecule 1)
- ABCA5 (ATP binding cassette subfamily A member 5)
- BNIP3 (BCL2 interacting protein 3)
- STXBP1 (syntaxin binding protein 1)
- HERC5 (HECT and RLD domain containing E3 ubiquitin protein ligase 5)
- ALDH2 (aldehyde dehydrogenase 2 family member)

Decreased expression (102):
TSC22D1 DCLK1 IFI16 NREP ATF1 SERPINB2 HMGA2 PRKCA NMI UBE2L6 IL1B SLA KIF20A HOPX MLLT11 HMGCS1 POSTN TGFB1I1 CA12 GBP1 PLP2 SULF1 COL4A1 C1QB SLC27A2
B4GALT5 PRSS23 PLAAT4 COL6A2 RAB13 CP PARP2 CALR COL1A1 PSMB8 MDK CMAHP RFTN1 GLUL SERPINH1 NNT CD163 ATXN10 LOX NUCB2 RPS11 TPM1 SLC43A3 ANP32B KDELR3
TNS3 ARHGDIB COL4A2 MFAP2 MMP9 PXDN EML3 CDH3 NGRN PTGS2 TNC SPOCK1 AQP3 TNFSF10 CEACAM6 ANXA1 PYCR1 ELOVL6 SORBS3 RNASE2 SOX11 MAFB DCK ETS2 SMCO4
TARP HSPB1 TRIM14 MPO ZNF232 IGFBP5 NIBAN1 CCNE2 SPARCL1 JADE2 SERPING1 NNMT SECTM1 IGFBP2 LOXL1 SLC2A10 INHBA SAMSN1 VAMP8 C3 RAI14 COL1A2 MICAL2 CFB SLC1A3
PSMB9 GRB10

Gene list: BRD-K64890080_BI-2536_HME1_24_h_1.11_um
